CPD003 PC3 24H-verteporfin-10.0
Homo sapiens, Enrichr library LINCS L1000 Chem Pert

Set type: genes differentially expressed after treatment with a drug or compound
Resource: https://clue.io/

Up-regulated or higher (112):
ABCA5, ABCA6, ABI2, ADH5, ADRA1A, AKAP13, ANKRD26, ANP32A, APEX1, ARHGAP28, ARID4B, ASF1A, ASRGL1, ATG9A, ATP2B1, BIRC3, BIRC5, C2CD5, CAPG, CASP1, CCDC33, CCDC40, CCHCR1, CDC14A, CDC42SE1,
CDH3, CFH, CMAS, CMPK1, COPS7B, COPS8, CPD, CPNE3, CREB3L1, CROCC, CTRB2, CYP2W1, DCP1A, DDX28, DNAI2, DNMT1, DPM3, DTNA, EDA, EDA2R, ENDOU, EPHB2, FAH, FBXO9, GAPDH,
GRB10, GRID2, GRM5, H2BC8, HAVCR1, HRC, HSD17B11, HSPG2, HTR3A, HUNK, HUS1, IDUA, IGFBP1, IL16, ITPR2, JMJD7, JPT2, KBTBD2, KCNK5, KDM4C, KIF15, L1CAM, LASP1, LLPH, LMO4,
MLEC, MPZL1, MSX1, MVB12B, NALF2, NOX4, NPAS2, NPEPL1, NPFFR1, NR0B2, NR3C1, PHKA1, PHKB, PIGF, PKLR, PLCE1, POU4F2, PRKCI, PSEN2, PTPN21, RBM15B, REEP4, RPA1, RTN3, SIGLEC8,
SNCA, SPICE1, SYNRG, TAF1D, TAOK2, TM4SF1, UBR7, WNT7A, WSB2, ZKSCAN5, ZSCAN32, ZWINT

Down-regulated or lower (70):
- ACTR5 (actin related protein 5)
- AHCYL2 (adenosylhomocysteinase like 2)
- AKR1C1 (aldo-keto reductase family 1 member C1)
- ALDH3B1 (aldehyde dehydrogenase 3 family member B1)
- ANKRD36BP2 (ankyrin repeat domain 36B pseudogene 2)
- APOC4 (apolipoprotein C4)
- ARMC9 (armadillo repeat containing 9)
- ASGR2 (asialoglycoprotein receptor 2)
- ASMT (acetylserotonin O-methyltransferase)
- ATG4B (autophagy related 4B cysteine peptidase)
- ATP6V1D (ATPase H+ transporting V1 subunit D)
- ATP8B4 (ATPase phospholipid transporting 8B4 (putative))
- ATRX (ATRX chromatin remodeler)
- BABAM2 (BRISC and BRCA1 A complex member 2)
- BRCA1 (BRCA1 DNA repair associated)
- BRCA2 (BRCA2 DNA repair associated)
- BTBD7 (BTB domain containing 7)
- C1orf56 (chromosome 1 open reading frame 56)
- C2orf68 (chromosome 2 open reading frame 68)
- CALR (calreticulin)
- CASC3 (CASC3 exon junction complex subunit)
- CASK (calcium/calmodulin dependent serine protein kinase)
- CCKBR (cholecystokinin B receptor)
- CENPC (centromere protein C)
- CIB2 (calcium and integrin binding family member 2)
- CNOT4 (CCR4-NOT transcription complex subunit 4)
- CPNE6 (copine 6)
- CRYBB1 (crystallin beta B1)
- CYFIP1 (cytoplasmic FMR1 interacting protein 1)
- DEGS1 (delta 4-desaturase, sphingolipid 1)
- DFFB (DNA fragmentation factor subunit beta)
- DLX5 (distal-less homeobox 5)
- DTNB (dystrobrevin beta)
- EED (embryonic ectoderm development)
- EEF1G (eukaryotic translation elongation factor 1 gamma)
- EML3 (EMAP like 3)
- EPS8L2 (EPS8 signaling adaptor L2)
- ESRRA (estrogen related receptor alpha)
- GATA3 (GATA binding protein 3)
- GHR (growth hormone receptor)
- HADHA (hydroxyacyl-CoA dehydrogenase trifunctional multienzyme complex subunit alpha)
- HGS (hepatocyte growth factor-regulated tyrosine kinase substrate)
- HK1 (hexokinase 1)
- HLA-DMA (major histocompatibility complex, class II, DM alpha)
- HNRNPL (heterogeneous nuclear ribonucleoprotein L)
- HSPH1 (heat shock protein family H (Hsp110) member 1)
- IKBKE (inhibitor of nuclear factor kappa B kinase subunit epsilon)
- KIF14 (kinesin family member 14)
- KIFBP (kinesin family binding protein)
- LYRM1 (LYR motif containing 1)
- MBNL1 (muscleblind like splicing regulator 1)
- MELK (maternal embryonic leucine zipper kinase)
- NPRL2 (NPR2 like, GATOR1 complex subunit)
- OXCT1 (3-oxoacid CoA-transferase 1)
- PAGR1 (PAXIP1 associated glutamate rich protein 1)
- PHGDH (phosphoglycerate dehydrogenase)
- POLR2K (RNA polymerase II, I and III subunit K)
- RFX5 (regulatory factor X5)
- SPAG7 (sperm associated antigen 7)
- STAT5B (signal transducer and activator of transcription 5B)
- SUGCT (succinyl-CoA:glutarate-CoA transferase)
- TERF2IP (TERF2 interacting protein)
- TGFBR2 (transforming growth factor beta receptor 2)
- TIMM17B (translocase of inner mitochondrial membrane 17B)
- TLR4 (toll like receptor 4)
- TMEM94 (transmembrane protein 94)
- TNFRSF4 (TNF receptor superfamily member 4)
- TSC22D3 (TSC22 domain family member 3)
- UBE3B (ubiquitin protein ligase E3B)
- ZNF79 (zinc finger protein 79)
